Gene set: BA-71-BE32_0.1uM
Species: Homo sapiens
Database: Harmonizome dataset NIBR DRUG-seq U2OS MoA Box Gene Expression Profiles
Description: Dose=0.1uM, Sad-448, Cannabinoid CB1 Agonists;Cannabinoid CB2 Agonists targeting CNR1 (Novartis, 9828471)
Link: https://pubchem.ncbi.nlm.nih.gov/compound/9828471
Set type: drug perturbation
Association: gene-drug perturbation associations by differential expression of gene following drug perturbation
Measurement: gene expression by RNA-seq

Increased expression (4):
- FKBP1A (FKBP prolyl isomerase 1A)
- TUBB6 (tubulin beta 6 class V)
- GAPDH (glyceraldehyde-3-phosphate dehydrogenase)
- MAGED1 (MAGE family member D1)

Decreased expression (1):
- UQCC2 (ubiquinol-cytochrome c reductase complex assembly factor 2)
